Set: Tirabrutinib (hydrochloride)_Panc 03.27
Species: Homo sapiens
Database: Harmonizome dataset Tahoe Therapeutics Tahoe 100M Perturbation Atlas
Description: Tirabrutinib (hydrochloride) perturbation in Panc 03.27 cell line (Tahoe Therapeutics)
Set type: drug perturbation
Association: gene-drug perturbation associations by differential expression of gene following drug perturbation
Measurement: gene expression by RNA-seq

Increased expression (100):
KRT18, HSP90AB1, PABPC1, GPRC5A, KRT17, HSP90B1, EEF2, FTH1, TGM2, MYH9, GOLGA4, APLP2, TSC22D2, CALR, GAPDH, NCEH1, EZR, TRIO, VEGFA, CANX, MACF1, NAV2, EIF4A2, MKI67, EMP1,
TOP2A, FXR1, ARHGAP29, HNRNPA1, FNDC3B, MBNL2, PLEC, SMAD3, HIVEP2, ECT2, ITGB4, BHLHE40, YBX1, HSPA5, CCNL1, PPP1R15A, KRT8, FOSL1, SLC2A1, SETD5, CENPF, SMC4, NPM1, TNIP1, UGCG,
DIAPH3, PTPN14, DST, P4HB, ANO6, SPTBN1, C3, EPB41L2, FLNA, MYO6, PCLO, BRD2, ADAM9, DSPP, GNPDA1, ANKRD33B, NEDD4L, RPS4X, POTEF, ANLN, BIRC3, ERO1A, CKAP5, ABTB2, SAMD4A,
ATP1A4, NDRG1, RNF145, FOS, HUWE1, IRS2, PDIA3, EEF1A1, NDUFV2, SFTPA2, ARHGAP26, HNRNPA2B1, HMGB2, ZDHHC20, FAM3C, TXNRD1, ZSWIM6, CABIN1, ARRDC3, DNAJB1, HDLBP, SEPTIN9, AHNAK, ANXA2, WWC1

Decreased expression (100):
- TPT1 (tumor protein, translationally-controlled 1)
- PARP14 (poly(ADP-ribose) polymerase family member 14)
- TMSB4X (thymosin beta 4 X-linked)
- ACTG1 (actin gamma 1)
- MUC4 (mucin 4, cell surface associated)
- RPL35A (ribosomal protein L35a)
- LMO7 (LIM domain 7)
- F3 (coagulation factor III, tissue factor)
- PLSCR1 (phospholipid scramblase 1)
- TNFSF10 (TNF superfamily member 10)
- SOX4 (SRY-box transcription factor 4)
- RNF213 (ring finger protein 213)
- TPM4 (tropomyosin 4)
- TMSB10 (thymosin beta 10)
- KLF5 (KLF transcription factor 5)
- SYT14 (synaptotagmin 14)
- ZBTB20 (zinc finger and BTB domain containing 20)
- RPS8 (ribosomal protein S8)
- RIGI (RNA sensor RIG-I)
- IGFBP3 (insulin like growth factor binding protein 3)
- NPEPPS (aminopeptidase puromycin sensitive)
- RPL34 (ribosomal protein L34)
- CD2AP (CD2 associated protein)
- MX2 (MX dynamin like GTPase 2)
- MUC20 (mucin 20, cell surface associated)
- HLA-B (major histocompatibility complex, class I, B)
- AGAP1 (ArfGAP with GTPase domain, ankyrin repeat and PH domain 1)
- RPS24 (ribosomal protein S24)
- RPLP1 (ribosomal protein lateral stalk subunit P1)
- STAT1 (signal transducer and activator of transcription 1)
- ZC3HAV1 (zinc finger CCCH-type containing, antiviral 1)
- SP100 (SP100 nuclear body protein)
- LAMA4 (laminin subunit alpha 4)
- PLAUR (plasminogen activator, urokinase receptor)
- EIF2AK2 (eukaryotic translation initiation factor 2 alpha kinase 2)
- IFIT3 (interferon induced protein with tetratricopeptide repeats 3)
- RSAD2 (radical S-adenosyl methionine domain containing 2)
- RPL37A (ribosomal protein L37a)
- SERPINB1 (serpin family B member 1)
- WFDC2 (WAP four-disulfide core domain 2)
- HLA-E (major histocompatibility complex, class I, E)
- SULF2 (sulfatase 2)
- IFIH1 (interferon induced with helicase C domain 1)
- KPNB1 (karyopherin subunit beta 1)
- OSMR (oncostatin M receptor)
- IFI16 (interferon gamma inducible protein 16)
- ETV6 (ETS variant transcription factor 6)
- BMPR2 (bone morphogenetic protein receptor type 2)
- MAML2 (mastermind like transcriptional coactivator 2)
- RPS6 (ribosomal protein S6)
- IFITM1 (interferon induced transmembrane protein 1)
- PTMA (prothymosin alpha)
- PARP4 (poly(ADP-ribose) polymerase family member 4)
- RPS29 (ribosomal protein S29)
- GULP1 (GULP PTB domain containing engulfment adaptor 1)
- IFI44 (interferon induced protein 44)
- NT5C2 (5'-nucleotidase, cytosolic II)
- RPL37 (ribosomal protein L37)
- RPL36A (ribosomal protein L36a)
- INPP4B (inositol polyphosphate-4-phosphatase type II B)
- ASS1 (argininosuccinate synthase 1)
- DDX5 (DEAD-box helicase 5)
- ARHGEF3 (Rho guanine nucleotide exchange factor 3)
- EFNA5 (ephrin A5)
- RPL38 (ribosomal protein L38)
- SH3KBP1 (SH3 domain containing kinase binding protein 1)
- RPL12 (ribosomal protein L12)
- ALDH1A3 (aldehyde dehydrogenase 1 family member A3)
- RPS21 (ribosomal protein S21)
- C6orf132 (chromosome 6 open reading frame 132)
- DDX60 (DExD/H-box helicase 60)
- ZDHHC13 (zDHHC palmitoyltransferase 13)
- PLAT (plasminogen activator, tissue type)
- FUT8 (fucosyltransferase 8)
- TRIM56 (tripartite motif containing 56)
- RPL30 (ribosomal protein L30)
- RPS27A (ribosomal protein S27a)
- ITGB1 (integrin subunit beta 1)
- EPSTI1 (epithelial stromal interaction 1)
- MX1 (MX dynamin like GTPase 1)
- IL1RAP (interleukin 1 receptor accessory protein)
- B4GALT5 (beta-1,4-galactosyltransferase 5)
- GCC2 (GRIP and coiled-coil domain containing 2)
- CD44 (CD44 molecule (IN blood group))
- ITGBL1 (integrin subunit beta like 1)
- H1-0 (H1.0 linker histone)
- ACTN4 (actinin alpha 4)
- MEF2A (myocyte enhancer factor 2A)
- RPL31 (ribosomal protein L31)
- SLC38A1 (solute carrier family 38 member 1)
- DSG2 (desmoglein 2)
- N4BP2L2 (NEDD4 binding protein 2 like 2)
- SVIL (supervillin)
- GNAS (GNAS complex locus)
- RRBP1 (ribosome binding protein 1)
- REEP3 (receptor accessory protein 3)
- RPL28 (ribosomal protein L28)
- ADAMTS9 (ADAM metallopeptidase with thrombospondin type 1 motif 9)
- CAP1 (cyclase associated actin cytoskeleton regulatory protein 1)
- NRP1 (neuropilin 1)
